# Genes Down-Regulated In Myotonic Dystrophy 2 Markers In Human Vastus Lateralis GSE45331

Organism: Homo sapiens
Source: Enrichr library HDSigDB Human 2021
Set type: gene signatures collected for Huntington's disease research
Resource: https://www.hdinhd.org/

Genes (247):
ABCB10, ABCC5, ABCF2, ABCF2-H2BK1, ABHD18, ACOX1, ACOX2, ACSM5, ACSS2, ADK, ADRB2, AGT, AHR, AHSP, ALDH1A1, ALKBH3, ALKBH7, ALPG, ALPI, ALPP, AMACR, AMT, ANKFY1, ANKHD1, ANKHD1-EIF4EBP3,
ANO5, ANXA7, ASB15, ATF4, ATP2B2, ATP5MK, AXIN2, B4GALT7, BCL6, BHMT2, BTBD1, BTBD2, CACNA2D3, CADM2, CALCOCO2, CAPN7, CASZ1, CBX1, CCDC32, CCDC9B, CD38, CDNF, CENATAC, CEP85, CFAP46,
CFLAR, CLK1, CLK4, CLOCK, CNGA1, CNST, CPED1, CSF2RA, CTAGE1, CTAGE15, CTAGE4, CTAGE6, CTAGE8, CTAGE9, CUL3, DAZAP1, DDB1, DENND4C, DHRS7C, DIS3L, DNAJB12, DYRK1A, EEF1B2, EEF2K, EIF2AK4,
EIF2B3, EIF2S2, ERGIC1, EVI5, EXOSC10, FAM133A, FAM133B, FAM220A, FAM220BP, FARSB, FBXO32, FBXW4, FHOD1, FLII, FLRT3, FUBP3, FXYD1, G3BP2, GALNT3, GAS2, GAS2L2, GGT7, GTF2I, H1-2, HACD4,
HACL1, HAUS2, HBB, HBD, HBQ1, HEXD, HHATL, HIRIP3, HNRNPDL, HNRNPM, HSD17B7, HSF1, ICA1, ILKAP, IMPA2, INTS1, INTS10, JPH2, JSRP1, KAT2A, KBTBD12, KCNT1, KIAA1217, LACTB2, LGR5,
LINC-PINT, LMO1, LRRC20, LSMEM1, MAN2A2, MAPK12, MARCHF3, MCM8, MED16, MFSD11, MIA2, MRPL37, MTMR14, NAA38, NCOA3, NDFIP1, NDUFV3, NFE2, NMRK1, NMT2, NR2C2, NRDE2, NSUN4, NT5C2, NUPR1,
PAFAH1B1, PAN2, PARVB, PCBD1, PDE7A, PDPR, PHF10, PHLDB1, PHPT1, PHYHD1, PILRB, PNPLA7, POGZ, POLE, POMT1, PPM1B, PPP2R2D, PPP4R3B, PTP4A2, PTPN11, PTPN14, RAB12, RAD54L2, RANBP2, RBFOX2,
RBM14, RBM14-RBM4, RBM33, RBM5, RFNG, RNPEP, RPP14, RPS6KA3, RYR1, SCARB1, SCP2, SCRIB, SDHAF4, SEC24B, SECISBP2, SGF29, SIMC1, SLC11A2, SLC14A1, SLC18B1, SLC25A20, SLC2A8, SLC37A4, SLC38A3, SLC5A8,
SMARCD3, SNX20, SPG7, SPSB1, SREBF1, SRPK2, STARD10, STAT2, STOM, STX16, SZT2, TJAP1, TMEM42, TPCN2, TRDN, TRGV1, TRGV2, TRGV3, TRGV4, TRGV5, TRGV8, TSEN2, TSSC4, TTC27, UBAP2,
UBIAD1, UNK, UPP1, UQCR11, UROS, USP49, USP53, VSIG10, VWA8, WSB1, YAF2, YRDC, YWHAB, ZDHHC16, ZFYVE26, ZMYM1, ZNF341, ZNF451, ZNF511, ZNF784, ZNF786, ZSWIM8

Study: GSE45331
